Gene set: BRD-K24132293_-666_HEPG2_6.0_h_10.0_um
Species: Homo sapiens
Database: Harmonizome dataset LINCS L1000 CMAP Signatures of Differentially Expressed Genes for Small Molecules
Set type: small molecule perturbation
Association: gene-small molecule associations by differential expression of gene following small molecule perturbation
Measurement: gene expression by L1000 assay

Increased expression (90):
- 1060P11.3
- ADGRF5 (adhesion G protein-coupled receptor F5)
- ADM (adrenomedullin)
- ARC (activity regulated cytoskeleton associated protein)
- ASNS (asparagine synthetase (glutamine-hydrolyzing))
- ATF3 (activating transcription factor 3)
- ATP10D (ATPase phospholipid transporting 10D (putative))
- ATP6V1C1 (ATPase H+ transporting V1 subunit C1)
- BAG3 (BAG cochaperone 3)
- BCHE (butyrylcholinesterase)
- CCNB1IP1 (cyclin B1 interacting protein 1)
- CCNL1 (cyclin L1)
- CDK5R1 (cyclin dependent kinase 5 regulatory subunit 1)
- CDKN1A (cyclin dependent kinase inhibitor 1A)
- CENPU (centromere protein U)
- CEP15 (centrosomal protein 15)
- CHMP4A (charged multivesicular body protein 4A)
- CITED2 (Cbp/p300 interacting transactivator with ED-rich tail 2)
- CLC (Charcot-Leyden crystal galectin)
- CLIC4 (CLIC family member 4)
- COL21A1 (collagen type XXI alpha 1 chain)
- COTL1 (coactosin like F-actin binding protein 1)
- DDIT3 (DNA damage inducible transcript 3)
- DDIT4 (DNA damage inducible transcript 4)
- DEPTOR (DEP domain containing MTOR interacting protein)
- DNAJB1 (DnaJ heat shock protein family (Hsp40) member B1)
- DSP (desmoplakin)
- DUSP2 (dual specificity phosphatase 2)
- DUSP5 (dual specificity phosphatase 5)
- DUSP6 (dual specificity phosphatase 6)
- EDNRB (endothelin receptor type B)
- EGR1 (early growth response 1)
- EGR3 (early growth response 3)
- ELANE (elastase, neutrophil expressed)
- FOS (Fos proto-oncogene, AP-1 transcription factor subunit)
- FOSB (FosB proto-oncogene, AP-1 transcription factor subunit)
- FTH1 (ferritin heavy chain 1)
- GADD45A (growth arrest and DNA damage inducible alpha)
- GADD45B (growth arrest and DNA damage inducible beta)
- GATA2 (GATA binding protein 2)
- GJA1 (gap junction protein alpha 1)
- H1-2 (H1.2 linker histone, cluster member)
- H2AC6 (H2A clustered histone 6)
- H2BC12 (H2B clustered histone 12)
- H2BC12L (H2B clustered histone 12 like)
- H2BC6 (H2B clustered histone 6)
- H2BC7 (H2B clustered histone 7)
- H2BC8 (H2B clustered histone 8)
- H2BC9 (H2B clustered histone 9)
- H3-3B (H3.3 histone B)
- HERPUD1 (homocysteine inducible ER protein with ubiquitin like domain 1)
- HMOX1 (heme oxygenase 1)
- HSPA6 (heat shock protein family A (Hsp70) member 6)
- HSPH1 (heat shock protein family H (Hsp110) member 1)
- IDO1 (indoleamine 2,3-dioxygenase 1)
- IER2 (immediate early response 2)
- IER5 (immediate early response 5)
- JUNB (JunB proto-oncogene, AP-1 transcription factor subunit)
- KLF4 (KLF transcription factor 4)
- KRT14 (keratin 14)
- KRT15 (keratin 15)
- KRT17 (keratin 17)
- KRT5 (keratin 5)
- KRT7 (keratin 7)
- LDOC1 (LDOC1 regulator of NFKB signaling)
- LOC100505650
- LYPD3 (LY6/PLAUR domain containing 3)
- MAFF (MAF bZIP transcription factor F)
- MAP7 (microtubule associated protein 7)
- NR4A1 (nuclear receptor subfamily 4 group A member 1)
- ODC1 (ornithine decarboxylase 1)
- PFKM (phosphofructokinase, muscle)
- POLG2 (DNA polymerase gamma 2, accessory subunit)
- PPP1R15A (protein phosphatase 1 regulatory subunit 15A)
- RAI2 (retinoic acid induced 2)
- RGS1 (regulator of G protein signaling 1)
- RND3 (Rho family GTPase 3)
- SCGB1D2 (secretoglobin family 1D member 2)
- SFN (stratifin)
- SGK1 (serum/glucocorticoid regulated kinase 1)
- SLC2A3 (solute carrier family 2 member 3)
- SRGN (serglycin)
- TIPARP (TCDD inducible poly(ADP-ribose) polymerase)
- TSPAN12 (tetraspanin 12)
- TXNL4B (thioredoxin like 4B)
- UCP2 (uncoupling protein 2)
- VAMP8 (vesicle associated membrane protein 8)
- YPEL5 (yippee like 5)
- ZNF331 (zinc finger protein 331)
- ZSCAN18 (zinc finger and SCAN domain containing 18)

Decreased expression (41):
AUTS2, B4GALT5, CCL20, CEBPA, CRIP1, CXCL8, DHCR24, DKK1, EI24, ERBB2, GAS1, GAS7, GPC3, GRWD1, HOXA5, IFITM2, IFITM3, LPP, MSL1, MYC, NDUFAF3, NFKBIA, NREP, PEBP1, PLLP,
RPL27A, RPS11, SEC23A, SELENOP, SET, SLC12A2, SLC2A6, SLC39A8, SORL1, SOX4, STOM, TGFBR2, TGFBR3, THBS1, TNS1, VCAN
